Organism: Mus musculus
Source: Enrichr library RNAseq Automatic GEO Signatures Mouse
Set type: genes differentially expressed between conditions of a GEO RNA-seq study

Up-regulated or higher (250):
Lin7b, Pisd, Mtx3, Baiap3, Nrxn1, Mon2, Slitrk5, AC152063.15, Scn2a, Resp18, Cbarp, Gabrb3, Grid2, Nsd2, Lrrtm3, Bcl2l2, Cpne2, Ecel1, Grb10, Pign, Zcchc12, Acrbp, Tpk1, Abca3, Ptpn5,
Unc5c, Bcl2, Ncan, Cdh13, Pcdha8, Rac3, Minar2, Ltbp4, Mccc1, Gm17131, Clcn5, Atp8a1, Nlgn1, Ca10, Scarb1, Mapk8, Togaram2, Trip12, Sox11, Mc3r, Sorcs3, Mblac2, Cyb561, AC182748.2, Gramd1a,
St8sia4, Adcyap1r1, Plxnb1, Nipal3, Sorbs2, Gm16139, Plbd2, Macrod2, Entpd6, Acss3, Chl1, Tia1, Adgrl2, Gm16523, Gm13787, Ago1, Zdhhc8, Socs7, Farp1, Pcgf6, Gabrg3, Magel2, Irs4, Focad, Hcrtr2,
Whr1, Gm5316, Ttc19, Sec61a2, Rnf112, Pkd1, Gabra5, Vwa5b2, Shisa9, Esyt3, GM15440, Susd2, Crip2, Adcy6, Cd46, Gnb4, Ankrd13d, Arxes1, Prlr, Cacna2d1, Fndc3a, Mmp12, Adcyap1, Mttp, Tmem108,
Scn3a, Fxyd6, Tspan6, Zdhhc2, Raph1, Unc5d, Qsox1, Arhgdig, Efnb3, Chid1, Npy2r, Camk2g, Gfra2, Lmo3, Zdbf2, Traf5, Pde3b, St8sia2, Isl1, Jam3, Cbln1, Igsf1, B130006D01Rik, Zfp783, Mpzl1,
P2ry14, Hyi, Isyna1, Fgfr1, Zfp697, Grin3a, Adgrb2, Calcr, Ghr, Tmem158, Ikzf2, Ehbp1l1, D130043K22Rik, Ube3a, Sik2, Pgap1, Plxna3, Rhot2, Dcaf17, Sstr1, Mest, Tmem131l, Etnk2, B4galt6, RP23-417L14.6,
Adgrg1, Pot1b, A330044P14RIK, Ahsa2, 4932414N04Rik, Lrrc45, Sst, Mfap3, Pkp2, Paqr9, C2cd5, Frmpd3, Kcnk2, Brinp3, Guf1, Gabrq, Dcx, Pomc, AW551984, Dalrd3, Ly6h, Bmpr2, Plagl1, Gm14443, Large1,
GM20388, St6galnac5, Prkcg, Pcdh19, Gabrg1, Nectin3, Grik1, Rnf128, Rdh9, Opcml, Eif2ak2, Asb4, Gpx3, Csmd3, Plxnc1, Gm16223, Col25a1, Bicd1, Ackr1, Ebf4, Spint2, Scml4, Ntrk3, Fryl, Tmem35a,
Camk1, Gabrb1, Erp29, Cntn5, 4930518I15Rik, Cckbr, Gnaq, Marchf6, 5031439G07Rik, Slitrk3, Ildr2, Grid1, Nlgn2, Ptprn, Adam23, Lcp1, Ccnt2, Arhgap36, Dynlt1c, Sft2d3, Rad9b, Gbp5, Capn10, Cacna1b, Gdf1,
Reg2, Dlk2, Plxnb2, Ntrk2, Rab36, Xpr1, Pde2a, B4galnt4, Dock6, Kpnb1, Celf2, Dpp10, Plppr3, Casp4, Polr1a, Hrh1, Rgs17, Mov10, Tmem35b, Aifm3, Ctxn1, Pnck, Tmem214, Acvr1b, Oprl1

Down-regulated or lower (250):
Zc4h2 Srxn1 Ghitm Arhgef9 C1ql2 Bzw1 Gucy1b1 Rp1 Hnrnpk Plekhd1 Rab5b Drd1 Cplx3 Septin5 Chn1 Map4 Pfkl Gad1 6430548M08Rik H1f0 Fos Rad23a Rtn4rl1 Frmd5 Pde3a
Vps4a Crk Necap1 Sdha Coq8a Tusc2 Dusp1 Necab1 Uqcc1 Scoc Pdk2 Stx1b Cul3 Lrtm2 Bmerb1 Eif1ax H3f3b Slc6a1 Gucy1a1 Sh3gl2 Vps33a Cxcl14 Rgs8 Ube3b Sez6
Tfap2c Cyfip2 Epb41l4a Aplp2 Guca1a Atp6v1c1 Tmpo Coa5 Rps6ka4 Kat7 Azin1 Arhgef26 Timm29 Eif2s3x Gdf10 Ube2e3 Ckb Ppp1r7 Calb2 Gabrd Smoc1 Bnip3l Rit2 Nr1d1 Hif1a
Zfp385c Prom1 Slc2a1 Abcf2 Prdm8 Pcp4l1 Trim44 Irx4 Mgll Stc1 Lgr5 Slc6a11 Coro2b Hlf Hibadh Khdrbs1 Snap25 Rbpms2 Neurl1a Vamp4 Flywch1 LHFP Tmcc2 Cxxc5 Arhgef17
Bhlhe40 Tfap2b Habp4 Dkk3 Sbk1 Pdk3 C1ql1 Nudt4 Rasd2 Pitpna Chrna2 Kctd10 Bnip3 Chrna6 Nrep Rbpms Tspyl4 Id4 Sphkap Cdc42ep4 Zfp706 Pip4p1 Pdc Chn2 Hmgcs1
Mtus1 Dazap2 Hmox2 Diras1 Acsl3 Lrrc59 Parva Grm2 Hmx1 Gbe1 Alox12b Meis2 Pafah1b2 Runx1t1 Fam43a Abhd8 Kcnip3 Api5 RP23-253I14.4 Cry1 Fgf14 Atp6v1b2 Sucla2 Vegfa Brms1l
Smim10l1 Samd14 Rho Sncg Vamp2 Epop Syt9 Slc6a5 Hnrnph2 Fam169a Fam163a Mims2 Arhgap44 Epm2aip1 Pip5k1c AI593442 Rab18 Mgarp Snw1 Zfp593os Gnat1 Mxra7 Gars1 Laptm4b Kcnab2
Plekhb2 Pde1b Kcnc2 Mfn2 Vip Prr35 Cygb Chrnb3 Inpp4b Pik3r3 Sorcs2 Asns Mab21l1 Map1lc3b Rorb Insig1 Pcbp3 Mreg Tsnax Cplx1 Neurod4 Tspan9 Ca2 Lratd2 Pink1
Anp32e Ppm1j Kcnh2 Mxi1 Zfp385a Rnf14 Irx6 Oxr1 Entpd4 Rims3 Epb41l3 Nptx1 Psat1 Slc6a9 1600014C10Rik Zfp365 Kbtbd2 Fbxw11 Pax6 Cacng3 Nhlh2 Cyb5b Gtpbp1 Lamp5 Ppm1b
Fam234b Synpr Nrn1 2510009E07Rik Cplx4 Akain1 Got1 Dbp Tgfb3 Sh3bgrl2 Cry2 Osbpl1a Sec14l1 Rcan2 Kcnab1 Rd3l Lnp1 Klhdc8a Fundc1 Elmo1 Adk Diras2 Csdc2 Hunk Prph2

Gene list: Agrp Voluntary Exercise Behaviour GSE122405 1
Study: GSE122405
